Organism: Homo sapiens
Source: Enrichr library LINCS L1000 Chem Pert
Set type: genes differentially expressed after treatment with a drug or compound
Resource: https://clue.io/

Up-regulated or higher (58):
AOAH, EDDM3B, CEP76, CPNE6, TCP11L1, C19orf53, DNASE2, AASS, NRXN2, JMJD7, GTF2H3, TAF6, FSTL3, ARHGAP22, ARHGAP33, RRN3, ADCY2, ASMTL, HS3ST3A1, FAIM, AKAP13, DIDO1, GADD45B, CFAP68, KCNH6,
SLC5A6, CACYBP, CLEC7A, PWP1, CUL4B, NKAPD1, CHD3, ARHGAP19, COL4A3, ATF4, CLCNKB, RAP1GAP, GNL3L, ACVR1, TANK, LINC00574, PTK2B, SLC2A6, DLEC1, ARHGAP32, HBB, GRN, BIRC2, NRF1, ADH5,
APC2, EIF5A, CPD, EIF3M, IFT122, FLJ42627, LAP3, CEP85

Down-regulated or lower (21):
APMAP, ARHGDIA, ARTN, BEND5, CDC14B, CNNM3, EGFR, ENPP1, ERG, GINS2, HCG4B, HLA-DRA, HNRNPH2, KLF3-AS1, LMX1B, MYL9, NRP1, PIK3R3, PYGL, SOX11, TMEM230

Set: CPC006 HEPG2 6H-arp 101-10.0
